Organism: Homo sapiens
Source: Harmonizome dataset LINCS L1000 CMAP Signatures of Differentially Expressed Genes for Small Molecules
Set type: small molecule perturbation
Association: gene-small molecule associations by differential expression of gene following small molecule perturbation
Measurement: gene expression by L1000 assay

Increased expression (86):
1060P11.3, AARS1, ANK2, ARF4, ARHGEF2, ASNS, ATF3, ATF4, ATP2B1, BET1, CDKN1A, CEBPG, CHAC1, COG5, CTH, CYCS, DDIT3, DNAJB9, DNAJC10, DNAJC3, EPRS1, FHL2, GADD45A, GARS1, GDF15,
GFPT1, GOT1, GRB10, HES1, HMOX1, HSPA13, HSPA5, HSPA9, HYOU1, IFRD1, INHBE, ISG20, JAG1, KDELR2, KDELR3, KLF2, LARP6, MAFF, MAP1LC3B, MBNL2, MCL1, MMP1, MOCOS, MT1F, MYC,
NAMPT, NANS, NDRG1, NFIL3, NTRK2, NUPR1, PCK2, PMAIP1, PSAT1, PYCR1, RIOK3, SARS1, SEC23B, SEC24A, SEC24D, SERP1, SHMT2, SLC33A1, SLC7A11, SNAI2, SNHG32, SOD2, TARS1, TMED2, TNFAIP3,
TNFRSF10B, TRIB3, UFM1, UGDH, UPP1, VEGFA, WARS1, WIPI1, XBP1, YARS1, ZFAND1

Decreased expression (14):
B3GNT1 CCNA2 CCNF COL4A1 DAG1 EFEMP1 FZD7 GALNT2 H2BC8 HPGD ICMT JADE2 NETO2 PRSS23

Gene list: BRD-K33272502_DG-041_A375_6.0_h_40.0_um
